Cortex RNA M46 Module (Brown4) PMID26900923
Mus musculus, Enrichr library HDSigDB Mouse 2021

Study: PMID:26900923
Set type: gene signatures collected for Huntington's disease research
Resource: https://www.hdinhd.org/

Genes (74):
Add1, Afg3l2, Ak5, Anxa6, Ap1b1, Ap2a2, Apba2, App, Arhgap1, Arhgap44, Atp1a3, Atp6v0a1, Bcl7a, Boc, Btbd9, Cadm3, Camk2g, Ccdc136, Chrna4, Clip3, Clstn1, Dgcr2, Dhcr24, Dkkl1, Dnm1,
Dusp8, Endou, Ezh1, Faim2, Fam131b, Fam219a, Fhod3, Fto, Gabbr2, Galnt17, Gprin1, Hid1, Ift122, Ints5, Kat14, Lamc2, Lrrc4, Lrrc47, Lrrtm1, Mfn2, Mgat3, Nell2, Npnt, Ntm, Nudcd3,
Osbpl10, Pacs1, Rasgrf1, Rdh11, Rnft2, Satb1, Slc25a22, Slc7a8, Spats2, Stxbp1, Susd4, Syngr1, Syt17, Tbc1d24, Tcf25, Tenm2, Tm9sf4, Tmppe, Trpc4ap, Ttc7b, Uba1, Xpnpep1, Ywhag, Zdhhc22
